Gene set: Anacetrapib
Species: Homo sapiens
Database: Enrichr library Proteomics Drug Atlas 2023
Set type: proteins whose abundance changes after treatment with a compound
Resource: https://www.nature.com/articles/s41587-022-01539-0

Up-regulated or higher (144):
- ADCY10 (adenylate cyclase 10)
- AMOTL1 (angiomotin like 1)
- ANKRD36C (ankyrin repeat domain 36C)
- ARHGEF4 (Rho guanine nucleotide exchange factor 4)
- ARHGEF6 (Rac/Cdc42 guanine nucleotide exchange factor 6)
- AZGP1 (alpha-2-glycoprotein 1, zinc-binding)
- BAIAP2 (BAR/IMD domain containing adaptor protein 2)
- BLZF1 (basic leucine zipper nuclear factor 1)
- BRSK2 (BR serine/threonine kinase 2)
- C2CD3 (C2 domain containing 3 centriole elongation regulator)
- C7 (complement C7)
- CBX3 (chromobox 3)
- CCDC14 (coiled-coil domain containing 14)
- CFAP410 (cilia and flagella associated protein 410)
- CIAO2B (cytosolic iron-sulfur assembly component 2B)
- CNTRL (centriolin)
- COL11A1 (collagen type XI alpha 1 chain)
- COL17A1 (collagen type XVII alpha 1 chain)
- CPLANE1 (ciliogenesis and planar polarity effector complex subunit 1)
- CREBZF (CREB/ATF bZIP transcription factor)
- CSGALNACT2 (chondroitin sulfate N-acetylgalactosaminyltransferase 2)
- CTNND2 (catenin delta 2)
- CYB5B (cytochrome b5 type B)
- DBF4 (DBF4-CDC7 kinase regulatory subunit)
- DCAF16 (DDB1 and CUL4 associated factor 16)
- DHRSX (dehydrogenase/reductase X-linked)
- DMD (dystrophin)
- DNAH6 (dynein axonemal heavy chain 6)
- DSTYK (dual serine/threonine and tyrosine protein kinase)
- E2F2 (E2F transcription factor 2)
- EEPD1 (endonuclease/exonuclease/phosphatase family domain containing 1)
- ENC1 (ectodermal-neural cortex 1)
- FABP6 (fatty acid binding protein 6)
- FAM135A (family with sequence similarity 135 member A)
- FBRSL1 (fibrosin like 1)
- FKBP1A (FKBP prolyl isomerase 1A)
- FMNL1 (formin like 1)
- FOXM1 (forkhead box M1)
- FYN (FYN proto-oncogene, Src family tyrosine kinase)
- FZD3 (frizzled class receptor 3)
- G2E3 (G2/M-phase specific E3 ubiquitin protein ligase)
- GAS6 (growth arrest specific 6)
- GCNT1 (glucosaminyl (N-acetyl) transferase 1)
- GMDS (GDP-mannose 4,6-dehydratase)
- HMGB1 (high mobility group box 1)
- HMGCR (3-hydroxy-3-methylglutaryl-CoA reductase)
- HMGXB3 (HMG-box containing 3)
- HRH1 (histamine receptor H1)
- HSPBAP1 (HSPB1 associated protein 1)
- HSPH1 (heat shock protein family H (Hsp110) member 1)
- ITGB1BP1 (integrin subunit beta 1 binding protein 1)
- JOSD1 (Josephin domain containing 1)
- KCTD12 (potassium channel tetramerization domain containing 12)
- KIF27 (kinesin family member 27)
- KLHL8 (kelch like family member 8)
- KMT2B (lysine methyltransferase 2B)
- KSR2 (kinase suppressor of ras 2)
- LANCL3 (LanC like family member 3)
- LIN7A (lin-7 cell polarity scaffold A)
- LPP (LIM domain containing preferred translocation partner in lipoma)
- LRFN1 (leucine rich repeat and fibronectin type III domain containing 1)
- LRRC20 (leucine rich repeat containing 20)
- LSM3 (LSM3 homolog, U6 small nuclear RNA and mRNA degradation associated)
- LSM5 (LSM5 homolog, U6 small nuclear RNA and mRNA degradation associated)
- LYST (lysosomal trafficking regulator)
- MAP3K1 (mitogen-activated protein kinase kinase kinase 1)
- MCF2L (MCF.2 cell line derived transforming sequence like)
- METTL9 (methyltransferase 9, His-X-His N1(pi)-histidine)
- MSX1 (msh homeobox 1)
- NCOA1 (nuclear receptor coactivator 1)
- NPHP3 (nephrocystin 3)
- NR2F2 (nuclear receptor subfamily 2 group F member 2)
- ORMDL1 (ORMDL sphingolipid biosynthesis regulator 1)
- PABPC1 (poly(A) binding protein cytoplasmic 1)
- PAH (phenylalanine hydroxylase)
- PCTP (phosphatidylcholine transfer protein)
- PIGQ (phosphatidylinositol glycan anchor biosynthesis class Q)
- PIMREG (PICALM interacting mitotic regulator)
- PIP5K1A (phosphatidylinositol-4-phosphate 5-kinase type 1 alpha)
- PLAUR (plasminogen activator, urokinase receptor)
- PPP2R3A (protein phosphatase 2 regulatory subunit B''alpha)
- PTMA (prothymosin alpha)
- PTTG1 (PTTG1 regulator of sister chromatid separation, securin)
- RAD52 (RAD52 DNA repair protein)
- RASSF5 (Ras association domain family member 5)
- REEP4 (receptor accessory protein 4)
- RHOA (ras homolog family member A)
- RHOD (ras homolog family member D)
- RNF126 (ring finger protein 126)
- RNF166 (ring finger protein 166)
- RPL37A (ribosomal protein L37a)
- RRAGD (Ras related GTP binding D)
- SATB1 (SATB homeobox 1)
- SCLT1 (sodium channel and clathrin linker 1)
- SEL1L3 (SEL1L family member 3)
- SH2B2 (SH2B adaptor protein 2)
- SH3BP5L (SH3 binding domain protein 5 like)
- SLC19A2 (solute carrier family 19 member 2)
- SLC20A2 (solute carrier family 20 member 2)
- SLC25A37 (solute carrier family 25 member 37)
- SLC25A52 (solute carrier family 25 member 52)
- SLC35E1 (solute carrier family 35 member E1)
- SLC38A2 (solute carrier family 38 member 2)
- SP100 (SP100 nuclear body protein)
- SPCS1 (signal peptidase complex subunit 1)
- SPOP (speckle type BTB/POZ protein)
- SPSB3 (splA/ryanodine receptor domain and SOCS box containing 3)
- STYK1 (STY kinase 1)
- SUFU (SUFU negative regulator of hedgehog signaling)
- SYNE3 (spectrin repeat containing nuclear envelope family member 3)
- TFAP2A (transcription factor AP-2 alpha)
- TFAP2E (transcription factor AP-2 epsilon)
- TFCP2L1 (transcription factor CP2 like 1)
- TFR2 (transferrin receptor 2)
- THOC3 (THO complex subunit 3)
- TICRR (TOPBP1 interacting checkpoint and replication regulator)
- TIGD5 (tigger transposable element derived 5)
- TINAGL1 (tubulointerstitial nephritis antigen like 1)
- TMBIM6 (transmembrane BAX inhibitor motif containing 6)
- TMEM14C (transmembrane protein 14C)
- TMEM41B (transmembrane protein 41B)
- TOR3A (torsin family 3 member A)
- TOX2 (TOX high mobility group box family member 2)
- TP73 (tumor protein p73)
- TPM2 (tropomyosin 2)
- TRIM14 (tripartite motif containing 14)
- TSSC4 (tumor suppressing subtransferable candidate 4)
- TTC31 (tetratricopeptide repeat domain 31)
- TTC39A (tetratricopeptide repeat domain 39A)
- TTLL4 (tubulin tyrosine ligase like 4)
- TUB (TUB bipartite transcription factor)
- UBE2D3 (ubiquitin conjugating enzyme E2 D3)
- UBE2O (ubiquitin conjugating enzyme E2 O)
- UBIAD1 (UbiA prenyltransferase domain containing 1)
- VAMP8 (vesicle associated membrane protein 8)
- VIM (vimentin)
- WDR20 (WD repeat domain 20)
- WDR70 (WD repeat domain 70)
- YBX3 (Y-box binding protein 3)
- ZCCHC24 (zinc finger CCHC-type containing 24)
- ZMYM5 (zinc finger MYM-type containing 5)
- ZNF274 (zinc finger protein 274)
- ZSCAN32 (zinc finger and SCAN domain containing 32)
- ZWINT (ZW10 interacting kinetochore protein)

Down-regulated or lower (145):
ABCB1, ABCD1, ABRACL, ACY1, ADAMTS7, ADIRF, AKR1C2, ANKRD40, ANKS6, APLF, ARHGEF19, BAHCC1, BBS1, BMP1, BOLA1, CBR1, CCDC110, CCDC73, CD63, CDX2, CEP89, CES2, CLK4, CMC1, COA4,
COL14A1, CPE, CPPED1, CRPPA, DBI, DCHS2, DEF8, DLEC1, DNAJC1, DNLZ, ELF3, ELF4, ELK4, EPB41L5, EPDR1, ERG28, F13A1, FADS3, FAM171A2, FBXO41, FBXW8, FGFBP1, FGG, FGGY, FN1,
FSIP2, FTL, FZD2, GDE1, GEMIN7, HAL, HBA1, HCFC2, HLA-E, HMCN1, HOMEZ, IDI1, IFIH1, IGF1R, ING2, ISOC2, ITGAM, KLHL15, KLHL24, LPIN1, LRFN3, LRIG2, MACF1, MDP1, MFAP3L,
MKNK2, MRPL50, MTIF3, MYL3, NDUFS6, NIPA1, NLGN2, NLRC3, NPTXR, NR4A2, P4HA1, PCBD1, PCBP4, PCGF1, PES1, PHC1, PHLDB3, PLA2G6, PLAUR, PLEK, PLIN2, PLSCR1, PPP1R14B, PRDM2, PRG4,
PRXL2A, PSMB10, RABEP2, RFXAP, RHOQ, RNF167, RNFT2, RWDD2A, S100A6, SGSH, SLC49A4, SLC67A1, SPIDR, SRD5A3, SULF2, TACSTD2, TCAIM, THSD4, TIGD2, TIMP3, TMEM135, TMEM175, TMEM177, TMEM179B, TMEM200A,
TMEM39B, TMEM87B, TMEM9B, TMX2, TNNI3, TOR2A, TRIM7, TSTD1, TTC3, TTN, TVP23C, UNC80, WDFY2, XRCC5, ZBTB4, ZDHHC18, ZNF142, ZNF227, ZNF839, ZSWIM9
